Organism: Homo sapiens
Source: Enrichr library LINCS L1000 Chem Pert
Set type: genes differentially expressed after treatment with a drug or compound
Resource: https://clue.io/

Up-regulated or higher (27):
HNF4G, CSHL1, SGF29, CHMP1B, DUSP5, ATP6V0A2, GDI2, BZW1, GPR22, CHMP6, MOK, KDELR2, ITFG1, G6PC2, SLC35F6, ARTN, GAP43, CACNA1I, TSLIG2, HEMK1, PPARG, CSF2RA, CHML, XBP1, DTNB,
AK2, HIF1AN

Down-regulated or lower (46):
- KLK13 (kallikrein related peptidase 13)
- SYNE2 (spectrin repeat containing nuclear envelope protein 2)
- APMAP (adipocyte plasma membrane associated protein)
- HDAC6 (histone deacetylase 6)
- TFEB (transcription factor EB)
- BRCA2 (BRCA2 DNA repair associated)
- AAGAB (alpha and gamma adaptin binding protein)
- ABCG1 (ATP binding cassette subfamily G member 1)
- RADX (RPA1 related single stranded DNA binding protein, X-linked)
- PYCR1 (pyrroline-5-carboxylate reductase 1)
- PROS1 (protein S)
- RTN3 (reticulon 3)
- INF2 (inverted formin 2)
- NPAS2 (neuronal PAS domain protein 2)
- DTL (denticleless E3 ubiquitin protein ligase adapter)
- TCEA1 (transcription elongation factor A1)
- TAX1BP1 (Tax1 binding protein 1)
- LMO4 (LIM domain only 4)
- ENPP1 (ectonucleotide pyrophosphatase/phosphodiesterase 1)
- NFIB (nuclear factor I B)
- TAPBPL (TAP binding protein like)
- ZNF646 (zinc finger protein 646)
- TRAPPC6A (trafficking protein particle complex subunit 6A)
- GJB3 (gap junction protein beta 3)
- HLA-DRA (major histocompatibility complex, class II, DR alpha)
- DYNLL1 (dynein light chain LC8-type 1)
- API5 (apoptosis inhibitor 5)
- CTDSP2 (CTD small phosphatase 2)
- APOC4 (apolipoprotein C4)
- TMEM230 (transmembrane protein 230)
- BPHL (biphenyl hydrolase like)
- FAM131B (family with sequence similarity 131 member B)
- ADH5 (alcohol dehydrogenase 5 (class III), chi polypeptide)
- ACOX1 (acyl-CoA oxidase 1)
- THAP9 (THAP domain containing 9)
- CEBPD (CCAAT enhancer binding protein delta)
- APOD (apolipoprotein D)
- KIF22 (kinesin family member 22)
- GPR161 (G protein-coupled receptor 161)
- NPRL3 (NPR3 like, GATOR1 complex subunit)
- BABAM2 (BRISC and BRCA1 A complex member 2)
- ASGR2 (asialoglycoprotein receptor 2)
- TMEM109 (transmembrane protein 109)
- ADCY9 (adenylate cyclase 9)
- WSB1 (WD repeat and SOCS box containing 1)
- RASA1 (RAS p21 protein activator 1)

Gene set: CPC002 VCAP 24H-quercetin-10.0
